Organism: Homo sapiens
Source: Enrichr library LINCS L1000 Chem Pert
Set type: genes differentially expressed after treatment with a drug or compound
Resource: https://clue.io/

Up-regulated or higher (51):
SNX6, PYGL, ALPK3, MELK, MTCL1, DICER1, GLRX, FUBP1, TGM2, ACTL7A, IGF2R, PTK2B, CARMIL1, IGFALS, FAM149B1, ADD3, KAT8, NR2E3, CORO1A, GYG2, CASP1, ADCY9, ATP2B1, PVR, CPNE3,
CASKIN2, AGRN, ETS2, ABCA6, ADH5, TBPL1, REX1BD, DSP, CD93, ABCA5, MALT1, SYNE2, ADCYAP1, ATAD2, AURKA, CFH, DRAM1, IFT81, CALCRL, GCAT, LDOC1, ADAR, ADCK2, GAPDH, DPM2,
ANK2

Down-regulated or lower (28):
ACO2, AKR1A1, ALOX5AP, ASB4, ATG9A, ATP2B2, BHMT2, BMP7, CAPN6, CCHCR1, CCN2, COPS7B, COPS8, CREB3L1, CUL4B, DHX29, DYNLL1, ERVMER34-1, GULP1, INF2, ING1, NRF1, PAXBP1, PIK3R3, PLEKHH3,
RASA3, RRP1B, XPO7

Set: CPC019 MCF7 6H-BRD-K67870070-10.0
